HINT3
Homo sapiens, Harmonizome dataset CM4AI KOLF21J CRISPRi Gene Perturbation Atlas

histidine triad nucleotide binding protein 3. Histidine triad proteins, such as HINT3, are nucleotide hydrolases and transferases that act on the alpha-phosphate of ribonucleotides (Brenner, 2002 [PubMed 12119013]).[supplied by OMIM, Mar 2008] (NCBI Entrez Gene Database, 135114)

Set type: gene perturbation
Association: gene-gene perturbation associations by differential expression of gene A following perturbation of gene B
Measurement: gene expression by RNA-seq

Increased expression (243):
GJA5, FGL1, PCDHB9, PRODH2, APLN, PAX6, CEP295NL, SSTR3, KCNRG, CA6, UNC45B, TRIM17, TMEM176B, RNF17, FOLR1, DNAJC5G, SLC6A1, AKR7L, IGFL4, BSND, SPAM1, PRICKLE4, CABP4, THRSP, TRPV3,
GLRA3, CLCF1, DHRS2, DHRS9, GK, ISLR2, VPREB3, SGK2, CACNG3, DKK2, SHISA3, TNFSF4, LEKR1, CCDC30, SYCE3, GMNC, S100A7, LGR5, B3GNT8, MMP28, ACOT12, AVP, LGALS9, MST1R, AKAP5,
TMEM276-ZFTRAF1, VEGFD, LORICRIN, ALPG, GIPC3, CCER2, C1QTNF9B, MYEOV, RAB34, FCMR, F5, CFAP119, CALHM5, LOC114841035, DNAAF19, TNS1-AS1, CPNE8-AS1, C1orf232, FYB2, CHCT1, ITPRID1, SPATA46, CCDC163, HSPA12B, NDP,
TNPO3, ITK, TEX101, GGT5, PRB3, KLHL33, RAB44, LIPK, LOC390937, ISM2, PLCXD3, TNFRSF14, CCR6, GPR85, GPR83, GSC, CCR7, NPFF, BARHL1, MYH15, SIM2, CYP3A4, CATSPER3, FPR1, CLEC4G,
FSHR, KCNK4, SPATA9, HLA-DQA1, CCDC158, VWA3B, MESP1, PCDHGB4, ALAS2, APOBEC2, SMIM22, TBPL2, NLRP14, TG, AMH, NT5DC4, FCN3, ATAT1, ERICH6, RAD21L1, IRGM, LMOD3, SLC52A1, GOLGA6B, MAP3K19,
TAT, DNAJC12, NOX1, HSPA1L, CXCR6, CRYBB3, MS4A7, KLHL6, RAD51AP2, LCNL1, DYDC1, CDK20, RETN, ZFP64, ITPKA, SFTA2, CCDC78, ZBTB7B, C11orf96, KCNJ13, ADAM11, FGF16, CETP, EPHX2, CCDC177,
CFI, PYGM, CFB, ANXA1, A1CF, THEM5, TMEM45B, IGDCC4, HHIPL2, PRPH2, NUTM2A, PSORS1C1, AMER3, ACKR3, EPHA10, IP6K3, POTEJ, HEMGN, MYADML2, GFY, GH2, LAMB3, HIGD2B, POLK, KIAA1671,
RPGRIP1, CARD14, AP4B1, PGRMC1, MAF1, DIP2A, CAMKV, SPRY4, OGG1, PCDH7, NFKBIE, KIFBP, LMTK3, STK4, COMMD1, LOC105378220, ATG2A, CDH24, IL3RA, METTL22, FPGT, NPPA, HEY2, ZNFX1, ATF7,
ITGB1BP1, CA10, KDM2B, AMPD3, ZNF565, WDSUB1, ZNF813, PRDM10, UBE4A, SF1, ATG4B, SUGP1, METTL8, GVQW3, MPHOSPH8, DAB2IP, KIAA1549, NUMA1, IFTAP, SH3RF3, IRAK1BP1, RBM42, PMS2, MRPS18B, THAP1,
TEFM, RHD, SLC25A30, NPL, CAPN10, DDX50, HYAL3, NUDT11, ESF1, RBPMS, MRPL37, NTN4, HILPDA, SLC25A37, PGK1, FHIT, ARFIP2, SMAD1

Decreased expression (141):
- FRS2 (fibroblast growth factor receptor substrate 2)
- PIP5KL1 (phosphatidylinositol-4-phosphate 5-kinase like 1)
- HBEGF (heparin binding EGF like growth factor)
- MOAP1 (modulator of apoptosis 1)
- ZBTB32 (zinc finger and BTB domain containing 32)
- PCGF3 (polycomb group ring finger 3)
- IKZF1 (IKAROS family zinc finger 1)
- TCIRG1 (T cell immune regulator 1, ATPase H+ transporting V0 subunit a3)
- DNAJC18 (DnaJ heat shock protein family (Hsp40) member C18)
- RTP1 (receptor transporter protein 1)
- HAAO (3-hydroxyanthranilate 3,4-dioxygenase)
- C1orf74 (chromosome 1 open reading frame 74)
- AP5M1 (adaptor related protein complex 5 subunit mu 1)
- FAAP24 (FA core complex associated protein 24)
- PLAT (plasminogen activator, tissue type)
- RPH3AL (rabphilin 3A like (without C2 domains))
- FSTL4 (follistatin like 4)
- NLN (neurolysin)
- CYP7B1 (cytochrome P450 family 7 subfamily B member 1)
- HINT3 (histidine triad nucleotide binding protein 3)
- ZNF600 (zinc finger protein 600)
- TRPC6 (transient receptor potential cation channel subfamily C member 6)
- GPRASP1 (G protein-coupled receptor associated sorting protein 1)
- ACADL (acyl-CoA dehydrogenase long chain)
- ALDH1A2 (aldehyde dehydrogenase 1 family member A2)
- IRF8 (interferon regulatory factor 8)
- OPN1SW (opsin 1, short wave sensitive)
- SPTLC3 (serine palmitoyltransferase long chain base subunit 3)
- RNF222 (ring finger protein 222)
- DEFB134 (defensin beta 134)
- TIE1 (tyrosine kinase with immunoglobulin like and EGF like domains 1)
- CSP2 (CS pseudogene 2)
- CFAP141 (cilia and flagella associated protein 141)
- TMSB15C (thymosin beta 15C)
- SCARA5 (scavenger receptor class A member 5)
- DUSP8 (dual specificity phosphatase 8)
- MTMR11 (myotubularin related protein 11)
- PLXDC1 (plexin domain containing 1)
- ATG13 (autophagy related 13)
- ASB14 (ankyrin repeat and SOCS box containing 14)
- GFRA3 (GDNF family receptor alpha 3)
- RNF39 (ring finger protein 39)
- PRR22 (proline rich 22)
- ABCA10 (ATP binding cassette subfamily A member 10)
- ENTPD2 (ectonucleoside triphosphate diphosphohydrolase 2)
- COL28A1 (collagen type XXVIII alpha 1 chain)
- RIN1 (Ras and Rab interactor 1)
- SIGLEC15 (sialic acid binding Ig like lectin 15)
- MEPE (matrix extracellular phosphoglycoprotein)
- DENND2D (DENN domain containing 2D)
- UPK1A (uroplakin 1A)
- KLF9 (KLF transcription factor 9)
- PCDHGA7 (protocadherin gamma subfamily A, 7)
- TMPPE (transmembrane protein with metallophosphoesterase domain)
- PLEKHN1 (pleckstrin homology domain containing N1)
- DUSP22 (dual specificity phosphatase 22)
- PCDHGA1 (protocadherin gamma subfamily A, 1)
- CCDC73 (coiled-coil domain containing 73)
- FCHO2 (FCH and mu domain containing endocytic adaptor 2)
- ZNF527 (zinc finger protein 527)
- CRTAC1 (cartilage acidic protein 1)
- CDH9 (cadherin 9)
- ADAM23 (ADAM metallopeptidase domain 23)
- SLC47A1 (solute carrier family 47 member 1)
- CNR1 (cannabinoid receptor 1)
- SHC2 (SHC adaptor protein 2)
- CCDC102A (coiled-coil domain containing 102A)
- MPZL3 (myelin protein zero like 3)
- DAAM1 (dishevelled associated activator of morphogenesis 1)
- MTCH1 (mitochondrial carrier 1)
- SLC25A48 (solute carrier family 25 member 48)
- GRM1 (glutamate metabotropic receptor 1)
- ABHD13 (abhydrolase domain containing 13)
- TIMM13 (translocase of inner mitochondrial membrane 13)
- CCNT1 (cyclin T1)
- USF2 (upstream transcription factor 2, c-fos interacting)
- DXO (decapping exoribonuclease)
- ZNF416 (zinc finger protein 416)
- PDIA3 (protein disulfide isomerase family A member 3)
- ADD2 (adducin 2)
- PELI3 (pellino E3 ubiquitin protein ligase family member 3)
- MAP3K2 (mitogen-activated protein kinase kinase kinase 2)
- COX7B (cytochrome c oxidase subunit 7B)
- THUMPD3 (THUMP domain 3 tRNA guanosine methyltransferase)
- ALG13 (ALG13 UDP-N-acetylglucosaminyltransferase subunit)
- CCDC6 (coiled-coil domain containing 6)
- LPXN (leupaxin)
- RAPGEF6 (Rap guanine nucleotide exchange factor 6)
- MTHFSD (methenyltetrahydrofolate synthetase domain containing)
- CLCN2 (chloride voltage-gated channel 2)
- ARL4D (ARF like GTPase 4D)
- EGF (epidermal growth factor)
- GLB1L3 (galactosidase beta 1 like 3)
- EXOC3 (exocyst complex component 3)
- KIF3C (kinesin family member 3C)
- FBLN2 (fibulin 2)
- C2 (complement C2)
- ALG9 (ALG9 alpha-1,2-mannosyltransferase)
- PANX2 (pannexin 2)
- ADCY10 (adenylate cyclase 10)
- KLB (klotho beta)
- MYT1 (myelin transcription factor 1)
- CHCHD2 (coiled-coil-helix-coiled-coil-helix domain containing 2)
- TSPAN10 (tetraspanin 10)
- SYNJ1 (synaptojanin 1)
- SHC1 (SHC adaptor protein 1)
- IFT80 (intraflagellar transport 80)
- MBD6 (methyl-CpG binding domain protein 6)
- SUGCT (succinyl-CoA:glutarate-CoA transferase)
- WRNIP1 (WRN helicase interacting protein 1)
- RAP1GAP2 (RAP1 GTPase activating protein 2)
- NDUFA7 (NADH:ubiquinone oxidoreductase subunit A7)
- VPS33A (VPS33A core subunit of CORVET and HOPS complexes)
- AUH (AU RNA binding methylglutaconyl-CoA hydratase)
- EPHX3 (epoxide hydrolase 3)
- LSM14B (LSM family member 14B)
- CDHR1 (cadherin related family member 1)
- RABL2A (RAB, member of RAS oncogene family like 2A)
- SH2B1 (SH2B adaptor protein 1)
- ELMOD1 (ELMO domain containing 1)
- CPN1 (carboxypeptidase N subunit 1)
- WDFY3 (WD repeat and FYVE domain containing 3)
- FBLIM1 (filamin binding LIM protein 1)
- ILDR1 (immunoglobulin like domain containing receptor 1)
- MICB (MHC class I polypeptide-related sequence B)
- RAI1 (retinoic acid induced 1)
- ZNF551 (zinc finger protein 551)
- ST3GAL3 (ST3 beta-galactoside alpha-2,3-sialyltransferase 3)
- PIP4P2 (phosphatidylinositol-4,5-bisphosphate 4-phosphatase 2)
- TRIM21 (tripartite motif containing 21)
- USP37 (ubiquitin specific peptidase 37)
- ZBTB46 (zinc finger and BTB domain containing 46)
- POLR2A (RNA polymerase II subunit A)
- AP2B1 (adaptor related protein complex 2 subunit beta 1)
- RCOR2 (REST corepressor 2)
- WASF2 (WASP family member 2)
- FAM89B (family with sequence similarity 89 member B)
- TMEM41B (transmembrane protein 41B)
- DOLPP1 (dolichyldiphosphatase 1)
- SEMA4A (semaphorin 4A)
- USP25 (ubiquitin specific peptidase 25)
